NFE2L2 DEFICIENCY MOUSE GSE7810 CREEDSID GENE 1048
Mus musculus, Enrichr library TF Perturbations Followed by Expression

Study: GSE7810
Set type: genes differentially expressed after knockdown, knockout, mutation or overexpression of the named gene
Resource: http://www.ncbi.nlm.nih.gov/geo/

Up-regulated or higher (194):
Ccl4, Cybb, Cxcl5, Rpl3, Tlr2, Bgn, Mpeg1, Ldha, Rpl10, Il1b, Rpl41, Tnip1, C1qb, Pdgfra, Capza2, Lamp1, GVINP1, Cd52, Plin2, Ccl2, Usp18, Tmsb4x, Stap1, Cxcl14, Rpl32,
Rplp1, Eef1a1, Col3a1, Prdx5, Ctsz, Abca1, Rps23, Cxcl1, Nfkbia, Rpl18a, Lox, Fabp5, Igfbp7, Pcna, Ctsk, Msr1, Ifi44, Rps5, Adgre1, Rac2, Mmp12, Marco, Sod2, Mki67, Ifitm2,
C3ar1, Fos, Fyb1, Tyrobp, Acp5, Selplg, Spp1, Cxcl2, Coro1a, Npy, Arg1, Pf4, Laptm4a, Mgp, Ifit1, Btg1, C1qc, Rpl28, Ccl3, Dcn, Tuba1b, Emc2, Rps29, Lgals1, Rpl23a,
Rpl9, Mmp13, Ifitm3, Parp9, Rack1, S100a11, Nr2f6, Mylk, Ccl7, Acod1, Sirpa, Lgmn, Il5, Il1rn, Rpl19, Rab5c, F7, Rps17, Selenop, Pid1, Crip1, Ptprc, Lgals9, Isg15, Sod3,
Ctsl, Lilrb4a, Ppia, Pnp, Samd9l, Kctd12, Cfp, Egr1, Glrx, Gapdh, Socs3, Cxcl10, B2m, Bst2, Fth1, Cck, Rps28, Sh3bgrl3, Cxcl12, C1qa, Arpc2, Serpine2, C3, Tmsb10, S100a8,
Rpl39, Col5a2, Ctsd, Sparc, Lgals3, Serping1, Prelp, Srgn, Fcer1g, Cd14, Fxyd5, Pik3ap1, Pilra, Timp1, Tnc, Igsf8, Cd68, Rab32, Uba52, Cst3, Actb, Actg1, Plek, Adam8, Ctsc,
Ctsb, Pfn1, Col1a2, Rps2, Slc15a3, Rps14, Pld4, Tgfbi, Tmem176b, C5ar1, Rpl23, Lcp1, Lyn, Xist, Adm, Rnf213, Sema3c, Alox5ap, Bnip3, Arhgdib, Rpl26, Lgals3bp, SAA3P, Fcgr4, Tpt1,
Filip1l, Slamf9, Rtp4, Fn1, Plbd1, Arrb2, Mmp8, Fcgr2b, Rpl4, Cd72, Plac8, Grem1, Cebpd, Zbp1, Cd53, Fpr1, Cd36, Csf1r, Grn

Down-regulated or lower (325):
Abcc1, Abracl, Acot7, Acta1, Actn1, Actn4, Adam9, Ahcy, Ajuba, Akap12, Akr1a1, Aldh1a1, Ankrd1, Ankrd50, Ano1, Anxa3, Anxa5, Arhgef5, Asns, Atp5f1b, Atp5f1d, Atp5pb, Atp6v1f, Atp6v1g1, Aurkaip1,
Baiap2l1, Bex1, Bex3, Bhlhe40, Bst1, C1qbp, Cacybp, Cald1, Capg, Capn2, Cav1, Ccdc80, Ccn1, Ccn2, Ccnd2, Ccng1, Cct2, Cct5, Cct6a, Cct7, Cd151, Cd200, Cd24a, Cd81, Cdh1,
Cdh11, Cdh2, Cdkn2b, Cfl2, Chchd10, Chst11, Ckb, Cldn4, Cldn7, Clec7a, Clic4, Clu, Cnbp, Cnih1, Cnn1, Cnn2, Cnn3, Col8a1, Coq10b, Cpe, Creg1, Cryab, Csf1, Csrp1, Csrp2,
Ctbp2, Cthrc1, Ctnna1, Ctnnb1, Ctps1, Ctse, Cttn, Cyb5r3, Cyc1, Cystm1, Ddb1, Ddx39a, Dhx15, Dnajc10, Dstn, Dusp1, Dusp4, Dusp5, Dynll2, Dynlt3, Edn1, Eef1b2, Eef1g, Efemp1, Eif1,
Eif3f, Eif3g, Eif3i, Eif4a2, Eif5, Elob, Epha2, Ezr, F3, Fam98a, Fasn, Fat1, Fkbp1a, Flna, Fscn1, Fstl3, Gars1, Gcsh, Gdi2, Gja1, Glipr1, Glrx5, Golga7, Gprc5a, Gpx1,
Gpx8, Gsk3a, Gsto1, Gstp1, H2bc4, Hacd1, Has2, Hbegf, Hint1, Hmgn1, Hmox1, Hnrnpa2b1, Hsp90ab1, Hspa8, Hspb1, Hspd1, Icam1, Ier3, Ifi27, Il11, Ilk, Itga6, Itgax, Itpripl2, Krt18,
Krt19, Krt7, Krt8, Lad1, Laptm4b, Lasp1, Lcn2, Lhfpl6, Lipa, Lpl, Lrrc59, Maged1, Magoh, Mal2, Manf, Mcam, Mcfd2, Mmd, Morf4l2, Mrpl20, Msln, Msn, Mtap, Mxra8, Myadm,
Mybbp1a, Myl6, Myl7, Myl9, Myo1c, Naca, Nars1, Ndufa2, Ndufa7, Ndufb6, Nedd8, Nfe2l2, Nhp2, Niban2, Nme1, Noct, Nop10, Npm1, Nptn, Nsun2, Nucleolin, Oaz1, Odc1, Olr1, Pabpc4,
Pacsin2, Pakap, Pcbp1, Pcyox1, Pdcl3, Pdgfb, Pdpn, Pebp1, Pgd, Pgrmc1, Phgdh, Phlda3, Phldb2, Plaur, Pls3, Pmaip1, Pmepa1, Polr2m, Pomp, Ppa1, Prdx1, Prmt1, Prnp, Procr, Prss23,
Psat1, Psca, Psmb4, Psmc4, Psmd6, Psmd8, Ptges3, Ptgis, Ptgr1, Ptgs2, Ran, Rbbp7, Rdh10, Rexo2, Rheb, Rhoc, Rnf128, Rpa1, Rpl13a, Rpl22l1, Rpl27, Rpl36, Rpl36al, Rplp0, Rps13,
Rps19, S100a10, S100a4, S100a6, Sat1, Scarb2, Scgb1a1, Sdc1, Serpine1, Set, Sfn, Slc25a4, Slc39a7, Slc3a2, Slpi, Snrpd2, Snrpe, Snrpg, Snx17, Spcs3, Spint2, Sprr1a, Sqstm1, Srm, Srp14,
Srsf1, Srsf9, Ssr3, Stard10, Stbd1, Sumo1, Surf4, Taldo1, Tax1bp3, Tbca, Tbrg1, Tceal8, Tceal9, Tgm2, Thbd, Timm17a, Timp2, Timp3, Tinagl1, Tjp1, Tm4sf1, Tmbim1, Tmem126a, Tmem70, Tnfrsf12a,
Tomm20, Tomm5, Tomm6, Tpm1, Tpm2, Trim16, Tuba4a, Tubb2b, Tuft1, Txnrd1, Ube2e1, Ugdh, Upk1b, Upk3b, Uqcrc1, Uqcrc2, Usp39, Vamp8, Vcl, Vcp, Wwtr1, Ybx3, Ywhae, Ywhag, Zyx
